Cdk7 Thz1 Alters Ends GSE102243 6
Homo sapiens, Enrichr library RNAseq Automatic GEO Signatures Human

Study: GSE102243
Set type: genes differentially expressed between conditions of a GEO RNA-seq study

Up-regulated or higher (250):
LY6G5B, LMF2, LIG1, ARHGEF1, EGFL7, EIF3L, GAPDH, IDUA, SUMF2, AC007325.4, ASIC1, PNPLA7, P4HB, PARVG, ALDOC, PTMA, MT-CO3, PLD4, SEPTIN6, EVL, MT-ND3, PRTN3, HDAC10, RPL27, PIEZO1,
MROH1, SNRNP70, GRIPAP1, STAG3L5P, CLSTN3, DDOST, ICAM5, MYO15B, MRC2, RPS4X, ABCA2, DGAT1, INTS1, PAN2, IL11RA, SLC17A9, PRKCSH, UBA7, GRK2, ATG16L2, MYO1G, HEXD, TNK2, RASAL3, RPS6,
SPPL2B, GPAA1, YJEFN3, GPI, MAPK8IP3, HDAC6, RPL37, CTSD, PILRB, ARRDC1, MSN, SMIM24, RGL2, PAQR6, TARBP1, MT-ATP6, NXF3, ARMCX7P, OGT, HEXA, RP11-1023L17.1, RPL18A, RPL13A, NCKAP1L, ALS2CL,
BAG6, ACAP3, SYTL1, PLTP, PPP6R2, CKB, RNF207, TPP1, MT-ND1, CSF3R, CTC-435M10.3, ARMH1, DNHD1, M1AP, DPP7, MAP4K2, WDR90, ALDOA, TPM2, EEF1D, MEGF6, TYK2, GS1-184P14.2, ACCS, PLCB2,
NEIL1, RECQL4, CD37, RPS11, SH3GLB2, RPS19, INTS3, RPN2, PTGS1, TSC2, LONP1, POLE, GOLGA8A, ENO1, DGKZ, MPO, PFKL, TCF25, ADAMTS7, RBM6, EML3, FKBP8, PGGHG, NSUN5P1, CHD3,
PCED1A, CD74, PIDD1, AP1G2, RPL3, PIGT, RPS8, LAMC3, CARMIL2, CHTF18, ENGASE, SLC75A1, ITGB2, MT-CYB, RPL10, RACK1, TSPOAP1, UNC13D, MZF1, MTND2P28, IGFBP2, IL2RG, MAN2C1, RPLP1, MSH5-SAPCD1,
PLXNA3, APLP2, TMC8, RPL7A, RPLP0, MROH6, ZDHHC11, ACADVL, FERMT3, KAT2A, MT-ND2, LENG8, KIFC2, RPL29, SCARB1, RASGRP2, NLRC5, MTA1, MIF, PPP1R12C, RPS17, MAN2B1, RPL11, SEC31B, CORO6,
CAMK2G, MSH5, MTND4P12, NDUFV1, EEF1A1, PSAP, GAA, PABPC1L, RPL8, AK1, NREP, AZU1, RPL28, ULK3, CPSF1, SSPOP, CDK3, EEF1G, NBEAL2, TTLL3, HLA-A, MAN2A2, CLEC11A, SPATA20, TBC1D3I,
CH17-431G21.1, TAF1C, GNAS, NAPRT, SF3A2, SGSM2, MED24, TNPO2, PABPC1, CARD9, TMEM259, RPL30, RPS10, RPSA, RPLP2, RPL18, AKAP8L, ANPEP, P2RX1, RPL12, CORO1A, RAC2, PHYKPL, PTPRVP, RPS3,
VPS28, MICALL2, CCDC88B, FTL, TMC6, PKM, CD99, ANGPTL6, DOCK6, MYO1F, CDC37, HSPG2, RPS15, TONSL, CPNE7, OS9, CRTC1, TUBGCP6, CCNL2, JUP, MT-ND4, PPP1R16A, CDK5RAP3, NCF4, HLA-C

Down-regulated or lower (250):
ABL2, ADO, AEN, AKIRIN2, AMD1, ANKRD40, ANKRD49, AP000769.1, ARF6, ARL4A, ARL5B, ARRDC2, ARRDC4, ASNSD1, ATF3, ATF4, BAG5, BCOR, BHLHE40, BRD2, BRIX1, BRPF1, C2orf69, C3orf38, C5orf24,
CBLL1, CBX4, CBX8, CCDC137, CCNJ, CCNT1, CDC25A, CDKN2AIP, CFL2, CHAMP1, CISH, CITED2, CLP1, CMTR2, COA7, COIL, CSTF1, DCLRE1B, DDIT3, DDX20, DIPK2A, DNAJA2, DNAJB1, DUSP6, DUSP7,
DYRK1A, E2F6, EAF1, EIF1AD, EIF4A2, EIF5, ELOA, EPC1, ERCC6L, ETS2, ETV3, F8A3, FADD, FASTKD5, FBXO45, FBXO5, FEM1A, FEM1B, FEM1C, FJX1, FNDC3B, FRAT2, FUT4, FZD7, GCC1,
GRPEL2, GTF2E1, GTF3C4, GZF1, H3-3B, HERPUD1, HEXIM1, HHEX, HOXD13, HYLS1, IER2, IER5, INKA1, IRF1, IRF2BPL, JUNB, KANSL2, KAT6A, KBTBD6, KBTBD7, KBTBD8, KLF10, KLF11, KLF3, KLF6,
KLHL15, KLHL21, LCORL, MAK16, MAPK6, MARS2, MAT2A, MCL1, MED13, MED17, MEPCE, MEX3C, MGAT2, MID1IP1, MIDN, MIEF1, MIER3, MPHOSPH10, MRFAP1L1, MSANTD4, MSH6, MSL2, MXD1, MYC, MYLIP,
NAA30, NFE2L2, NFKBIA, NKRF, NR1D1, NRARP, NRBF2, OBI1, OTX1, P2RY1, P2RY8, PATZ1, PCF11, PDIK1L, PELO, PHAX, PIM3, PLAGL2, PLD6, PLEKHF2, PMAIP1, PNRC1, PNRC2, PPIF, PPM1D,
PPP1R10, PPP1R15A, PPP1R15B, PPP1R3B, PRMT2IP, PTRH2, RABGGTB, RAP2B, RAPGEF6, RBBP6, RBM7, RESF1, RFWD3, RGMB, RIOK2, RIOX1, RNF139, RNF6, RP9, RPP14, RPP38, RRS1, RSBN1, RSRC2, RYBP,
SACK1D, SDE2, SERTAD2, SIRT1, SLC30A1, SLC38A2, SLC3A2, SMG8, SMIM15, SNX18, SOCS6, SOX4, SPRY2, SPTY2D1, TBCC, TENT5A, TENT5C, TIPARP, TOB1, TOB2, TOPORS, TP53RK, TRIB1, TRIM13, TRMT10C,
TWF1, TWNK, TXNIP, UBC, USP1, UTP23, VPS18, WDR89, WEE1, YTHDF2, ZBTB24, ZBTB33, ZBTB39, ZBTB6, ZBTB7A, ZBTB9, ZCCHC3, ZFAND5, ZFP36, ZFP36L1, ZFP36L2, ZNF100, ZNF12, ZNF134, ZNF14,
ZNF148, ZNF184, ZNF202, ZNF24, ZNF253, ZNF267, ZNF281, ZNF304, ZNF317, ZNF367, ZNF407, ZNF430, ZNF480, ZNF551, ZNF574, ZNF614, ZNF622, ZNF627, ZNF639, ZNF766, ZNF770, ZNF845, ZNF92, ZNF93, ZXDB
